Organism: Homo sapiens
Source: Enrichr library LINCS L1000 Chem Pert
Set type: genes differentially expressed after treatment with a drug or compound
Resource: https://clue.io/

Up-regulated or higher (132):
AASS, ACAT2, ACKR5, ADCYAP1, ADH5, ADRA1A, AKAP9, AKR1C3, ALAS1, ALDOB, ALMS1, ANP32A, ANXA11, APLNR, APLP1, APOA1, APOE, ARID1A, ARL4C, ARMH3, ARPP19, ARTN, ASB4, ASIC2, ATP2A3,
ATP6V0E1, ATXN10, AURKA, B4GALT3, B9D2, BAP1, BCL7C, BEST2, BFSP2, BID, BMP15, BZW1, C11orf71, C6orf62, CA5BP1, CACNA1D, CACNB2, CALCRL, CCDC144A, CCDC59, CCKBR, CCNA1, CCNA2, CCND2, CDC14B,
CDKN2A, CEP170, CFAP298, CFH, CHMP6, CLASP2, COPZ2, CREB3L1, CSPP1, CYP39A1, DAG1, DDX52, DHRS12, DMTN, DNAH6, DNMT3L, DPF2, DPM3, DR1, DTL, EDDM3B, EDEM2, EGFR, EI24, ELP4,
ENPP1, EPHA3, EPS8L1, ETAA1, ETF1, FAS, FOXC2, FRS2, GADD45A, GAP43, GCFC2, GDF10, GHR, GLI2, GNAI3, GNAQ, GNB5, GNL3L, GTF2E2, GUK1, HEMK1, HSPH1, IGHM, IKBKB, IMPG1,
KAT7, KCTD12, LSM14A, MAP3K4, MELK, NFIB, NOP16, NOTCH1, OSGIN1, PDGFRA, PNKP, PPIL2, PRCP, PRKCQ, PRY, PSEN2, PTK2B, RAB3GAP2, RHOV, SLC17A7, SLC2A6, SPAG7, STK10, TANK, TEX41,
TIMP2, TMEM230, TMEM97, VWA7, WASHC3, WWC2, ZNF586

Down-regulated or lower (134):
SSTR3, KRT19P2, NPAS2, ADGRA2, ACTR5, OGDH, LILRB3, KCNJ14, LGMN, ADGRE5, PRAMEF11, IFNA14, ADD3, PAFAH1B1, NR2E1, NRP1, SMNDC1, PRR16, TRAPPC6A, SGF29, OXCT1, NUP210, ME2, PGRMC1, TATDN2,
NPY4R, GPR161, TAF6, SEC61A2, DICER1, C1orf56, TIMM17B, EIF3G, CDC27, LINC01565, MOG, CDKN2D, YRDC, AKT1, ECPAS, ATP5MJ, CHIC2, SPTAN1, DPT, SHB, RFX5, AGK, CIRSR, LYRM1, CACNG2,
CD24, BTN3A1, MYL9, HSPG2, EAF2, IDS, CAD, KCNJ13, IFNA10, SNRPD3, ING1, CCNL2, BAD, ANXA2P3, JPT2, KRT31, HR44, CROCC, GNA11, ADCK2, ERLIN1, BAZ2A, ASGR1, GID8, DHDDS,
CALY, RACK1, IPPK, IL22RA1, OLFML2B, TUBB6, C2CD2, RECK, AOX1, MYO10, ACOX1, TSSK2, DNAH17, MAPKAPK2, CLTA, DUSP4, KARS1, ACSBG1, FASTKD1, LAMP2, IHH, ALDOA, CDK16, SNTB2, CRIPT,
G6PC2, GYS1, GUCY1A2, KIAA0319L, CNOT6, CLEC1B, GLOD4, DUSP3, ZNF407, ACSL5, TRAM2, IFI44L, NR2C2, AURKA, BICD2, SLC25A46, ATP2A3, MVB12B, ADARB1, CBLB, KCNK15, NRCAM, CETN3, ATP8B2, FBLN2,
ALDH9A1, PDE4DIP, RTN3, NAV2, ARL4C, NUS1P3, CDC42, MFNG, INF2

Gene list: CPC013 VCAP 24H-trichostatin a-10.0
